CPC014 HCC515 6H-a3145-10.0
Homo sapiens, Enrichr library LINCS L1000 Chem Pert

Set type: genes differentially expressed after treatment with a drug or compound
Resource: https://clue.io/

Up-regulated or higher (21):
- POLR3F (RNA polymerase III subunit F)
- CDC45 (cell division cycle 45)
- PLSCR2 (phospholipid scramblase 2)
- SPN (sialophorin)
- ERC2 (ELKS/RAB6-interacting/CAST family member 2)
- SLC29A1 (solute carrier family 29 member 1 (Augustine blood group))
- PLXNB1 (plexin B1)
- GNG5 (G protein subunit gamma 5)
- AMZ2 (archaelysin family metallopeptidase 2)
- PLXDC1 (plexin domain containing 1)
- PLXNA1 (plexin A1)
- ECHDC1 (ethylmalonyl-CoA decarboxylase 1)
- SNAPC3 (small nuclear RNA activating complex polypeptide 3)
- ADAP1 (ArfGAP with dual PH domains 1)
- GDI2 (GDP dissociation inhibitor 2)
- ATP5F1E (ATP synthase F1 subunit epsilon)
- SRGN (serglycin)
- PLSCR4 (phospholipid scramblase 4)
- CRB1 (crumbs cell polarity complex component 1)
- IFT81 (intraflagellar transport 81)
- SIKE1 (suppressor of IKBKE 1)

Down-regulated or lower (23):
- ADAM28 (ADAM metallopeptidase domain 28)
- ADAMTS7 (ADAM metallopeptidase with thrombospondin type 1 motif 7)
- AMDHD2 (amidohydrolase domain containing 2)
- APEH (acylaminoacyl-peptide hydrolase)
- APOC1 (apolipoprotein C1)
- ATP2B1 (ATPase plasma membrane Ca2+ transporting 1)
- ATP6V0C (ATPase H+ transporting V0 subunit c)
- ATXN7L1 (ataxin 7 like 1)
- BCR (BCR activator of RhoGEF and GTPase)
- BLK (BLK proto-oncogene, Src family tyrosine kinase)
- BPESC1 (blepharophimosis, epicanthus inversus and ptosis candidate 1)
- CDC27 (cell division cycle 27)
- CHRNG (cholinergic receptor nicotinic gamma subunit)
- DPM3 (dolichyl-phosphate mannosyltransferase subunit 3, regulatory)
- ERC2-IT1 (ERC2 intronic transcript 1)
- HNRNPH2 (heterogeneous nuclear ribonucleoprotein H2)
- HSD17B12 (hydroxysteroid 17-beta dehydrogenase 12)
- INTS9 (integrator complex subunit 9)
- NCR1 (natural cytotoxicity triggering receptor 1)
- NSUN6 (NOP2/Sun RNA methyltransferase 6)
- PHKB (phosphorylase kinase regulatory subunit beta)
- SYNE2 (spectrin repeat containing nuclear envelope protein 2)
- WASHC3 (WASH complex subunit 3)
